Gene list: Mirna Keratinocytes Mir-200B Mir-205 GSE131205 1
Species: Mus musculus
Database: Enrichr library RNAseq Automatic GEO Signatures Mouse
Study: GSE131205
Set type: genes differentially expressed between conditions of a GEO RNA-seq study

Up-regulated or higher (250):
Etv5, Pigx, Cracd, Scmh1, Arhgap8, Mbd2, Map2k3, Yipf6, Gm2541, Cfap36, mt-Nd3, Utp23, Glt8d2, Reep6, Mllt11, Flot2, Lat2, Hddc2, Abraxas2, Rab11b, Idnk, Arl4d, Ifnar1, Gm2223, Scamp2,
Fam120c, Tyk2, Nectin2, Nfkbie, Cpt2, Tmem134, Prkcd, Src, Dennd6a, Ptprs, Gm14387, Accs, Nfatc2, Cubn, Natd1, Chrnb1, Rnf122, Ube2q1, Plpp5, Gm28557, Tank, Casp6, Dsg2, Tmtc2, Hmgcll1,
Mgat5, Gm18588, Ap3m1, Marchf2, Tpk1, Tmem127, Atg9a, B3gnt2, Dennd2d, Niban2, Ube2f, B2m, Arl2, Entpd3, Inpp5f, Cyb561a3, Rps6-ps4, Cemip, Stmn2, Synj2, Mmgt2, Trim63, Mif, Pnrc1, Zc3h3,
Nkain1, Areg, Npr2, Cysltr1, mt-Nd4, Insl3, Anxa11, Phactr4, mt-Nd4l, A830018L16Rik, Unc119, Cic, Gpr137, St8sia1, Klc2, Vegfa, Cdk18, Isg20, Sema3f, Gna15, Nebl, Cib2, Fbxw5, Foxp4, Traf3,
Lad1, Sprr2k, Zfp28, Pcgf5, Gm5884, Morn4, Irf1, Anxa7, Med25, Prkcg, Parp3, Nfe2l2, Sprr2d, Gm20431, Myof, Nit1, Jcad, Faap100, Gm6356, 1810062G17Rik, Cr1l, Syap1, Mrpl55, Abca2, Runx1,
AI413582, Zfyve26, Zfhx2, Hoxa5, Phf21a, Ttll1, Snrk, Rpl10-ps6, Map6, Inava, Trim56, Tmem258, Zer1, Tgif1, Ramp3, Pskh1, Gm1043, Nfkbib, Limd2, G6B, Zdhhc4, Bcap31, Elovl1, Prkx, Fgd6,
Eif4ebp1, Chst8, Brd4, Cdk13, Muc16, Irf2, Samd10, Bcr, Hacd2, Guca1a, mt-Cytb, Slc35a5, Antxr2, Cd2ap, Cttnbp2nl, Naglu, Endod1, Fam234a, Myadm, Rab43, Slc67a1, Fam222b, Lgals8, Trim8, Igfbp7,
D930048N14Rik, Ctbs, Serinc2, Usp32, Cd46, Spsb1, Pgls, P2rx4, Bak1, Trrap, Ttc9, Itfg1, Slc38a12, Cd47, mt-Atp6, Rnf126, Ptgs1, Bicral, Gaa, Nfkb2, mt-Co3, Tnip1, Gba1, Vps37b, Tgfbr2,
Bcl10, Zdhhc12, mt-Nd1, Ifi203-ps, Tmem95, Dnajb9, Tmem106a, Mettl25, Ube2n, Traf4, Casp9, Erp44, Slc66a1, Zfp984, Ubb, Gdpd3, Cyp4f13, Slc29a3, Pmepa1, Rnf214, Zfp36l1, Angptl4, Rpp21, Dvl3, Dusp10,
Med7, Ep300, Cxcl2, Ube2n-ps1, Mettl15, mt-Nd2, C9orf72, Mia3, Septin10, Lgals9, Sh3bgrl, Samd9l, Atxn7l1, Fam89b, Retreg1, Ifi202b, BC037034, Zfp362, Agpat4, Rai14, Rpl27rt, mt-Nd6, Ier3, Tor4a, Wbp1

Down-regulated or lower (250):
Cbx3 Nudt1 Ak2 Dffa Hr Pik3r5 Pmvk Zfas1 Inka2 Drg1 Trim59 Cpox Pfdn6 Alyref Lcmt1 Rfc4 Elovl6 Samm50 Strn3 Wnt10b Ppm1f Gm10052 Gnl3 Cnbp Nusap1
Get1 Cks1b Maoa Slc37a2 Polrmt Jade1 Nrg4 Pcna Cftr Apaf1 Ankdd1b Wdr4 Dph2 Avpi1 Polg2 Ccnb1 Gm10182 Krt42 Ap2m1 Erp29 Spsb3 Aen Dlc1 Chmp6 Exosc2
Nek9 Timm44 BC053393 Nudc Zswim7 Slc20a1 Hs3st3b1 Ubfd1 Lysmd1 Ncaph2 Acad8 Rps14 Pgrmc1 Wnt6 Alg2 Cdca8 Diaph3 Hdgfl2 Lipt2 Prmt1 Tatdn2 Kcnj14 Taf11 Kank2 Rtcb
Galnt18 Idi1 Snrnp25 Slc60a1 Ruvbl1 Trmt112-ps2 Ndc80 Oat Golim4 Scrn3 Col4a4 Rrm1 Hnrnpd Sqle Cmpk1 Rrm2 Ddx23 Sdha Rpl17-ps8 Ipp Commd9 Lemd3 Exosc8 Bag5 Zfp607b
Aebp2 Znhit6 Kank1 Anp32b Rnaseh1 Rps12-ps3 Hgh1 Gpr161 Spc25 Zfp9 Slc39a7 Fez2 Hspe1 Phlda3 Mrpl9 Slc30a1 Ruvbl2 Zfp780b Cct3 Polr3h Xpot Hdgfl3 Snrpb Krt5 Nasp
Slc9a7 Tmem254 Sae1 Aasdhppt Rrs1 Slc16a7 Nup107 Angptl2 Osbpl11 Bok Gm4366 Sod2 Mtfr1 Nubp2 Ska2 Mfge8 Flvcr2 Apex1 Gm44984 Bod1 Mpp1 Mars1 Rcc2 Selenoi Vgll3
Trim7 Dnajc9 Rabggtb LHFP Ccdc61 Tube1 Uhrf1 Uba6 Rcc1 Anp32e Pif1 Adh5 Ddx3x Dnph1 Vldlr Hmgb1 Tsn Thoc3 Fam168b Prpf31 Bora H2az1 Mgat2 Cby1 Syp
Snrpf Rbbp4 Exosc7 Sart1 Ctps1 Chsy1 Ciapin1 Mybl1 Fam25a Marcks Id3 Nop58 Otud1 Nme1 Nek2 Mrpl18 Col4a2 Arf2 Plk1 Cog3 Ntmt1 Xntrpc Srsf3 Terf1 Cd109
Naaladl1 Glo1 GM20390 Chst15 Uchl5 Cdc20 Gm14760 Rpgrip1 Gpank1 Prc1 Il1r1 Slc7a14 Elavl2 Ccs Mcam Dek Stx1b Col12a1 Hmgb3 Plpbp Sf3a3 Ephb6 Pdap1 Usp31 Azin1
Dnajc24 Fabp5 Gm17383 Ptprb Wdr83 Prim1 Metap2 Kctd20 Slc35e4 Arfrp1 Nsl1 Pusl1 Spink10 4930579G24Rik Lmf2 Rad51 Kifc1 Znhit3 Troap Hnrnpr Ahcy H3f3b Erf Syk Kif22
